Experiment: IRF4 KO MOUSE GSE51932 CREEDSID GENE 2774 UP
Species: Mus musculus (genes given as human orthologs)
Database: ChEA3 benchmark signatures
Content: genes that go up after a single transcription factor is knocked out, knocked down or overexpressed (GEO study)

Genes (240):
ISG15, RPS27L, SNHG8, TSPAN31, RPS15, RPL36A, CD3D, ITGB2, RASSF5, PARP9, RPL28, NEDD4, RPL27A, RPL14, CR2, S100A8, ASB2, CD38, SEM1, SNRPE, RILPL2, MPEG1, SNORD47, EIF5A, IRGM,
NOP10, TMEM230, RAN, ACKR2, PSMB10, NDUFA3, IFIH1, BLNK, CD40, IFIT3, CD72, H3-3B, PLD4, RPS14, RPL32, RPL24, PRDX1, OAS2, SLC28A2, HSPE1, PSMB8, FAM111A, NME2, CFP, TYROBP,
ADGRE5, GVINP1, ACKR3, PSMB9, NLRC5, IFIT2, SDHAF1, TLR3, EIF4A1, S1PR1, MRPL52, PDIA4, RPL19, DTX1, GSTP1, TBX21, COX7A2, SNU13, CEPT1, ZUP1, RPS19, RNF213, TM6SF1, GBP7, TUBA1B,
GZMA, ALOX5AP, XAF1, ANP32B, POLR2K, IFT140, SRSF5, LPAR6, RANBP1, PABPC4, RPL4, RPL10A, DUSP2, H2BC4, ITGAL, NOTCH2, CD300LF, NR1I4, MREG, RPL12, HEMGN, HELZ2, CTSE, IL2RG, PCNA,
TOMM20, RTP4, FCGR2B, ELOVL5, HCK, NAE1, PDCD4, MNDA, RRAS2, ATP5MC3, SEC61G, GBP2, FBL, ID2, S100A9, HSP90AB1, SUMO1, EEF1D, PGK1, CRIP1, PDLIM2, NIBAN3, HMGB2, CKS1B, MRPS34,
S1PR3, LRRK2, RPL22L1, NPM1, EPSTI1, RPL6, RPS17, CYFIP1, RPL27, PSME2, NME1, PLXNC1, RSAD2, PLXND1, LY86, PLAAT3, CASP1, FGD2, IFITM1, UQCRH, RPL13A, PLGRKT, STAT1, COX6C, ATP5F1E,
HINT1, PTPN1, PAM16, DPH5, PSMA5, MYC, COX6B1, MFHAS1, DUSP16, CALR, EEF1G, GBP3, CTSS, VASP, RNF145, SNRPF, LDHA, RRM2, RPS7, GAS5, UBE2C, MRPS16, RPL35, CYBA, ELL3,
PTPN18, DDX3Y, COX5A, DUSP22, SNRPG, ITM2B, SNHG6, BHLHE40, NCF4, ODC1, RPL3, ITM2C, TBCA, GMNN, CYP39A1, SLC4A1, CD52, RPL15, CKS2, ATP5F1B, RHBDF1, COX4I1, MKI67, RPS21, LYST,
MAP2K1, SOD1, GADD45G, IFITM3, IFI35, CTSZ, RASGEF1B, IFI27, USP18, PSME1, H2AZ1, RPS3, IMPDH2, CD274, ISG20, FFAR2, CCT7, HSPA5, PDE3B, POLD4, NKG7, NACA, GNS, AP1S3, HSPD1,
HMBS, SLC25A4, IFT27, TSC22D1, TSHZ1, ARRDC3, SNRNP25, RPL36, NOD1, LCN2, GLRX5, AHSP, PPBP, ACSL5, PCP4
